LJP005 HEPG2 24H-PF-477736-3.33
Homo sapiens, Enrichr library LINCS L1000 Chem Pert

Set type: genes differentially expressed after treatment with a drug or compound
Resource: https://clue.io/

Up-regulated or higher (105):
GADD45A, YARS1, ACTN1, TRIM8, CCN1, LRP10, EGR1, MT1G, EPAS1, DESI2, TMEM59, CCN2, JAG1, FN1, SLC7A11, RHOF, ADAM9, PCK2, CAPN2, ITGA3, ALCAM, AREG, MT1X, INHBA, AMIGO2,
ERBB3, PLPP2, ABCG1, ATF4, TNS1, INPP1, ITGAV, PDGFC, MTHFD2, DUSP5, DUSP6, DDIT4, ZMAT3, KCNMA1, ARHGEF2, KRT23, IGFBP3, H2AC6, TWF2, EPHA2, MICALL1, MICAL2, EEF1A2, SAT1, SLC7A1,
CEACAM6, AKAP12, ABCC3, THBS1, CYP24A1, SERINC3, PDLIM5, WSB2, ITGB5, GPX1, ASNS, N4BP2L2, RSRP1, FHL2, FDXR, IGFBP1, FABP4, PRNP, RPS27L, TNFRSF12A, POLD4, SERPINE1, TNFRSF10B, SQSTM1, RIN2,
ASPH, LAMC2, CDKN1A, ATF3, PLXNB2, RB1CC1, MBNL2, TGFB1, TGM2, MAP1LC3B, GREM1, CXCL13, SLC38A1, PLCB4, CD55, PROM1, TFPI2, BECN1, ATP1B1, DUSP1, KRT7, BBX, INHBB, KRT18, RBCK1,
DSE, GADD45B, HTATIP2, SARS1, TM4SF1

Down-regulated or lower (143):
- ADD3 (adducin 3)
- ADRB2 (adrenoceptor beta 2)
- ANP32E (acidic nuclear phosphoprotein 32 family member E)
- ASF1B (anti-silencing function 1B histone chaperone)
- ASPM (assembly factor for spindle microtubules)
- ASRGL1 (asparaginase and isoaspartyl peptidase 1)
- BIRC5 (baculoviral IAP repeat containing 5)
- BRCA1 (BRCA1 DNA repair associated)
- BRIP1 (BRCA1 interacting DNA helicase 1)
- BUB1 (BUB1 mitotic checkpoint serine/threonine kinase)
- CASP1 (caspase 1)
- CCNA2 (cyclin A2)
- CCNE1 (cyclin E1)
- CDC25A (cell division cycle 25A)
- CDC25B (cell division cycle 25B)
- CDC6 (cell division cycle 6)
- CDCA4 (cell division cycle associated 4)
- CDK1 (cyclin dependent kinase 1)
- CDKN3 (cyclin dependent kinase inhibitor 3)
- CENPA (centromere protein A)
- CENPU (centromere protein U)
- CEP55 (centrosomal protein 55)
- CHEK1 (checkpoint kinase 1)
- CHEK2 (checkpoint kinase 2)
- COL1A2 (collagen type I alpha 2 chain)
- COL3A1 (collagen type III alpha 1 chain)
- CRYBG1 (crystallin beta-gamma domain containing 1)
- CSRP2 (cysteine and glycine rich protein 2)
- CXCL14 (C-X-C motif chemokine ligand 14)
- CYCS (cytochrome c, somatic)
- DBF4 (DBF4-CDC7 kinase regulatory subunit)
- DCK (deoxycytidine kinase)
- DCN (decorin)
- DHFR (dihydrofolate reductase)
- DLGAP5 (DLG associated protein 5)
- DNA2 (DNA replication helicase/nuclease 2)
- DSCC1 (DNA replication and sister chromatid cohesion 1)
- DTL (denticleless E3 ubiquitin protein ligase adapter)
- DUT (deoxyuridine triphosphatase)
- E2F8 (E2F transcription factor 8)
- ENPP2 (ectonucleotide pyrophosphatase/phosphodiesterase 2)
- ESPL1 (extra spindle pole bodies like 1, separase)
- EZH2 (enhancer of zeste 2 polycomb repressive complex 2 subunit)
- FABP5 (fatty acid binding protein 5)
- FABP7 (fatty acid binding protein 7)
- FANCG (FA complementation group G)
- FEN1 (flap structure-specific endonuclease 1)
- FGFR3 (fibroblast growth factor receptor 3)
- FOXM1 (forkhead box M1)
- GATM (glycine amidinotransferase)
- GGCT (gamma-glutamylcyclotransferase)
- GINS1 (GINS complex subunit 1)
- GINS2 (GINS complex subunit 2)
- GJA1 (gap junction protein alpha 1)
- GLO1 (glyoxalase I)
- GPM6B (glycoprotein M6B)
- GTF2A2 (general transcription factor IIA subunit 2)
- H2AX (H2A.X variant histone)
- HADH (hydroxyacyl-CoA dehydrogenase)
- HMGB2 (high mobility group box 2)
- HPGD (15-hydroxyprostaglandin dehydrogenase)
- IFITM3 (interferon induced transmembrane protein 3)
- IMPA2 (inositol monophosphatase 2)
- INPP4B (inositol polyphosphate-4-phosphatase type II B)
- KIF11 (kinesin family member 11)
- KIF15 (kinesin family member 15)
- KIF18B (kinesin family member 18B)
- KRT13 (keratin 13)
- LGR5 (leucine rich repeat containing G protein-coupled receptor 5)
- LMNB1 (lamin B1)
- LSM6 (LSM6 homolog, U6 small nuclear RNA and mRNA degradation associated)
- LTF (lactotransferrin)
- LUM (lumican)
- MAD2L1 (mitotic arrest deficient 2 like 1)
- MCAM (melanoma cell adhesion molecule)
- MCM10 (minichromosome maintenance 10 replication initiation factor)
- MCM2 (minichromosome maintenance complex component 2)
- MCM3 (minichromosome maintenance complex component 3)
- MCM4 (minichromosome maintenance complex component 4)
- MCM5 (minichromosome maintenance complex component 5)
- MCM6 (minichromosome maintenance complex component 6)
- MCM7 (minichromosome maintenance complex component 7)
- MELK (maternal embryonic leucine zipper kinase)
- MKI67 (marker of proliferation Ki-67)
- MPZL2 (myelin protein zero like 2)
- MSH6 (mutS homolog 6)
- MYBL2 (MYB proto-oncogene like 2)
- NEB (nebulin)
- NEIL3 (nei like DNA glycosylase 3)
- NUP107 (nucleoporin 107)
- NUSAP1 (nucleolar and spindle associated protein 1)
- OIP5 (Opa interacting protein 5)
- OLFM4 (olfactomedin 4)
- PAXIP1 (PAX interacting protein 1)
- PBK (PDZ binding kinase)
- PCLAF (PCNA clamp associated factor)
- PDZK1 (PDZ domain containing 1)
- PLA2G2A (phospholipase A2 group IIA)
- PLK4 (polo like kinase 4)
- POLE2 (DNA polymerase epsilon 2, accessory subunit)
- PPP1R3C (protein phosphatase 1 regulatory subunit 3C)
- PRC1 (protein regulator of cytokinesis 1)
- PRDX2 (peroxiredoxin 2)
- PRPF4 (pre-mRNA splicing tri-snRNP complex factor PRPF4)
- RACGAP1 (Rac GTPase activating protein 1)
- RAD51 (RAD51 recombinase)
- RAD51AP1 (RAD51 associated protein 1)
- RFC2 (replication factor C subunit 2)
- RFC3 (replication factor C subunit 3)
- RNASEH2A (ribonuclease H2 subunit A)
- RRM1 (ribonucleotide reductase catalytic subunit M1)
- RRM2 (ribonucleotide reductase regulatory subunit M2)
- S100A10 (S100 calcium binding protein A10)
- SCUBE2 (signal peptide, CUB domain and EGF like domain containing 2)
- SERPINF1 (serpin family F member 1)
- SKP2 (S-phase kinase associated protein 2)
- SLC37A4 (solute carrier family 37 member 4)
- SMAD1 (SMAD family member 1)
- SMC2 (structural maintenance of chromosomes 2)
- SPARCL1 (SPARC like 1)
- SPC25 (SPC25 component of NDC80 kinetochore complex)
- SPON1 (spondin 1)
- SRSF7 (serine and arginine rich splicing factor 7)
- STMN1 (stathmin 1)
- TK1 (thymidine kinase 1)
- TMEM38B (transmembrane protein 38B)
- TMEM97 (transmembrane protein 97)
- TMPO (thymopoietin)
- TNNT1 (troponin T1, slow skeletal type)
- TOP2A (DNA topoisomerase II alpha)
- TRIP13 (thyroid hormone receptor interactor 13)
- TSPYL5 (TSPY like 5)
- TUBB (tubulin beta class I)
- TUBB4B (tubulin beta 4B class IVb)
- TYRP1 (tyrosinase related protein 1)
- UBE2C (ubiquitin conjugating enzyme E2 C)
- UCP2 (uncoupling protein 2)
- UNG (uracil DNA glycosylase)
- VAV3 (vav guanine nucleotide exchange factor 3)
- VCAM1 (vascular cell adhesion molecule 1)
- VRK1 (VRK serine/threonine kinase 1)
- YKT6 (YKT6 vesicular SNARE protein)
- ZWINT (ZW10 interacting kinetochore protein)
